Organism: Homo sapiens
Source: Harmonizome dataset Tahoe Therapeutics Tahoe 100M Perturbation Atlas
Set type: drug perturbation
Association: gene-drug perturbation associations by differential expression of gene following drug perturbation
Measurement: gene expression by RNA-seq

Increased expression (100):
- DCBLD2 (discoidin, CUB and LCCL domain containing 2)
- AHNAK (AHNAK nucleoprotein)
- LOX (lysyl oxidase)
- PODXL (podocalyxin like)
- NAV1 (neuron navigator 1)
- PLAT (plasminogen activator, tissue type)
- SAMD9 (sterile alpha motif domain containing 9)
- IFIT3 (interferon induced protein with tetratricopeptide repeats 3)
- ADAMTS6 (ADAM metallopeptidase with thrombospondin type 1 motif 6)
- AKAP12 (A-kinase anchoring protein 12)
- ZC3HAV1 (zinc finger CCCH-type containing, antiviral 1)
- DST (dystonin)
- CAVIN1 (caveolae associated protein 1)
- PRSS23 (serine protease 23)
- THBS2 (thrombospondin 2)
- IFIT2 (interferon induced protein with tetratricopeptide repeats 2)
- FNDC3B (fibronectin type III domain containing 3B)
- TFPI (tissue factor pathway inhibitor)
- FBN1 (fibrillin 1)
- PSD3 (pleckstrin and Sec7 domain containing 3)
- COL3A1 (collagen type III alpha 1 chain)
- ZBTB20 (zinc finger and BTB domain containing 20)
- IFIH1 (interferon induced with helicase C domain 1)
- HIVEP3 (HIVEP zinc finger 3)
- ABI3BP (ABI family member 3 binding protein)
- TRIO (trio Rho guanine nucleotide exchange factor)
- SERPINB6 (serpin family B member 6)
- HLA-B (major histocompatibility complex, class I, B)
- COL8A1 (collagen type VIII alpha 1 chain)
- IFI16 (interferon gamma inducible protein 16)
- RIGI (RNA sensor RIG-I)
- ITGA2 (integrin subunit alpha 2)
- CD44 (CD44 molecule (IN blood group))
- ASPH (aspartate beta-hydroxylase)
- LDHA (lactate dehydrogenase A)
- DLG1 (discs large MAGUK scaffold protein 1)
- AHNAK2 (AHNAK nucleoprotein 2)
- GLIS3 (GLIS family zinc finger 3)
- PARP14 (poly(ADP-ribose) polymerase family member 14)
- KCNQ5 (potassium voltage-gated channel subfamily Q member 5)
- EXT1 (exostosin glycosyltransferase 1)
- LRRC17 (leucine rich repeat containing 17)
- RABGEF1 (RAB guanine nucleotide exchange factor 1)
- CDC42EP3 (CDC42 effector protein 3)
- MAP4K4 (mitogen-activated protein kinase kinase kinase kinase 4)
- CACNA2D3 (calcium voltage-gated channel auxiliary subunit alpha2delta 3)
- FN1 (fibronectin 1)
- VCL (vinculin)
- ERRFI1 (ERBB receptor feedback inhibitor 1)
- MYL12B (myosin light chain 12B)
- CD59 (CD59 molecule (CD59 blood group))
- IQGAP1 (IQ motif containing GTPase activating protein 1)
- COL1A2 (collagen type I alpha 2 chain)
- ABCA1 (ATP binding cassette subfamily A member 1)
- ARPC2 (actin related protein 2/3 complex subunit 2)
- RPS6KC1 (ribosomal protein S6 kinase C1)
- COL5A1 (collagen type V alpha 1 chain)
- APP (amyloid beta precursor protein)
- CALM1 (calmodulin 1)
- EHBP1 (EH domain binding protein 1)
- LAMC1 (laminin subunit gamma 1)
- ITPRID2 (ITPR interacting domain containing 2)
- LPP (LIM domain containing preferred translocation partner in lipoma)
- PALM2AKAP2 (PALM2 and AKAP2 fusion)
- PLOD2 (procollagen-lysine,2-oxoglutarate 5-dioxygenase 2)
- FRMD4A (FERM domain containing 4A)
- IFI6 (interferon alpha inducible protein 6)
- MACF1 (microtubule actin crosslinking factor 1)
- SEMA5A (semaphorin 5A)
- ANO6 (anoctamin 6)
- PRELID2 (PRELI domain containing 2)
- MAP1B (microtubule associated protein 1B)
- ZNF217 (zinc finger protein 217)
- HLA-C (major histocompatibility complex, class I, C)
- BZW1 (basic leucine zipper and W2 domains 1)
- ANXA2 (annexin A2)
- MYOF (myoferlin)
- COPB1 (coat protein complex I subunit beta 1)
- CALM2 (calmodulin 2)
- RASAL2 (RAS protein activator like 2)
- STAT1 (signal transducer and activator of transcription 1)
- SLC5A3 (solute carrier family 5 member 3)
- NUCKS1 (nuclear casein kinase and cyclin dependent kinase substrate 1)
- TM4SF1 (transmembrane 4 L six family member 1)
- SAR1A (secretion associated Ras related GTPase 1A)
- SMYD3 (SET and MYND domain containing 3)
- ITGB1 (integrin subunit beta 1)
- ALCAM (activated leukocyte cell adhesion molecule)
- RNF144A (ring finger protein 144A)
- CYTH3 (cytohesin 3)
- ANKRD36 (ankyrin repeat domain 36)
- B4GALT5 (beta-1,4-galactosyltransferase 5)
- TUBB4B (tubulin beta 4B class IVb)
- DNAAF9 (dynein axonemal assembly factor 9)
- PGK1 (phosphoglycerate kinase 1)
- DOCK5 (dedicator of cytokinesis 5)
- SLC8A1 (solute carrier family 8 member A1)
- ELL2 (elongation factor for RNA polymerase II 2)
- TDRD7 (tudor domain containing 7)
- TMSB4X (thymosin beta 4 X-linked)

Decreased expression (100):
SPARC, IGFBP3, TMSB10, VIM, NDRG1, P4HB, PTMA, GAPDH, KCNMA1, MDM2, PDIA3, PKM, FTL, VEGFA, RPS6, LOC112694756, BSG, SERPINE1, RUNX1, RPS19, WSB1, CALR, EEF2, FTH1, MT2A,
PDIA6, HSP90AB1, PFN1, TIMP2, ADM, LOXL2, POLR2A, INSIG1, RPS3, P4HA1, FOSL1, MXI1, GDF15, RPL28, MSN, SQSTM1, ZFP36L1, DDIT4, RPS27, BBX, MEIS2, RHOBTB3, RNMT, TNFRSF10B, MNT,
PRKAG2, RND3, TPM4, SMIM44, TPM1, HELZ, CD99, RPLP2, SLC25A37, RHOA, MSI2, S100A9, KMT2E, HNRNPDL, HLA-A, COL5A2, SCD, TAF15, STAT3, FADS2, MSANTD3, BHLHE40, LOC102724023, PCBP2, CXXC5,
GOLGA4, PRKRIP1, MEF2D, GPRC5A, SEPTIN9, DEPP1, TGFB1, CLU, HSPB1, MARCKS, EPAS1, FAM107B, MIMS1, GARS1, NFIX, ADAM9, RPL35, SERPINE2, UGCG, EIF4G1, HILPDA, TAPBP, MMP12, GSE1, MBNL2

Set: Idoxuridine_A-172
Idoxuridine perturbation in A-172 cell line (Tahoe Therapeutics)
